# CPC019 MCF7 24H-BRD-K05197617-10.0

Organism: Homo sapiens
Source: Enrichr library LINCS L1000 Chem Pert
Set type: genes differentially expressed after treatment with a drug or compound
Resource: https://clue.io/

Up-regulated or higher (19):
- NOC2L (NOC2 like nucleolar associated transcriptional repressor)
- RPAP1 (RNA polymerase II associated protein 1)
- ARHGDIA (Rho GDP dissociation inhibitor alpha)
- AOX1 (aldehyde oxidase 1)
- ESR1 (estrogen receptor 1)
- CD40 (CD40 molecule)
- USP14 (ubiquitin specific peptidase 14)
- ARID5B (AT-rich interaction domain 5B)
- HNRNPH2 (heterogeneous nuclear ribonucleoprotein H2)
- MEIS3P1 (Meis homeobox 3 pseudogene 1)
- CALM1 (calmodulin 1)
- ADH5 (alcohol dehydrogenase 5 (class III), chi polypeptide)
- NBR1 (NBR1 autophagy cargo receptor)
- INTS3 (integrator complex subunit 3)
- ABCA1 (ATP binding cassette subfamily A member 1)
- KCNK5 (potassium two pore domain channel subfamily K member 5)
- ITGA8 (integrin subunit alpha 8)
- AMDHD2 (amidohydrolase domain containing 2)
- CYLD (CYLD lysine 63 deubiquitinase)

Down-regulated or lower (9):
- HLA-DMA (major histocompatibility complex, class II, DM alpha)
- ADCY2 (adenylate cyclase 2)
- BAHD1 (bromo adjacent homology domain containing 1)
- CASP10 (caspase 10)
- TFDP1 (transcription factor Dp-1)
- BCL2 (BCL2 apoptosis regulator)
- ADGRB1 (adhesion G protein-coupled receptor B1)
- OR2W1 (olfactory receptor family 2 subfamily W member 1)
- BABAM2 (BRISC and BRCA1 A complex member 2)
